Set: BRD-A34817987_itraconazole_A549_6.0_h_10.0_um
Species: Homo sapiens
Database: Harmonizome dataset LINCS L1000 CMAP Signatures of Differentially Expressed Genes for Small Molecules
Set type: small molecule perturbation
Association: gene-small molecule associations by differential expression of gene following small molecule perturbation
Measurement: gene expression by L1000 assay

Increased expression (88):
- CDH11 (cadherin 11)
- MFAP2 (microfibril associated protein 2)
- SST (somatostatin)
- SERPINF1 (serpin family F member 1)
- SRPX (sushi repeat containing protein X-linked)
- TPSAB1 (tryptase alpha/beta 1)
- FABP4 (fatty acid binding protein 4)
- FILIP1L (filamin A interacting protein 1 like)
- RPS5 (ribosomal protein S5)
- PODXL (podocalyxin like)
- CLEC2B (C-type lectin domain family 2 member B)
- NDRG1 (N-myc downstream regulated 1)
- RTN2 (reticulon 2)
- LRRC17 (leucine rich repeat containing 17)
- SORL1 (sortilin related receptor 1)
- CACNA2D2 (calcium voltage-gated channel auxiliary subunit alpha2delta 2)
- THBS2 (thrombospondin 2)
- PRELP (proline and arginine rich end leucine rich repeat protein)
- LMO3 (LIM domain only 3)
- RB1 (RB transcriptional corepressor 1)
- DDIT4 (DNA damage inducible transcript 4)
- HBB (hemoglobin subunit beta)
- G0S2 (G0/G1 switch 2)
- DES (desmin)
- TIMP3 (TIMP metallopeptidase inhibitor 3)
- NRCAM (neuronal cell adhesion molecule)
- TGFBR2 (transforming growth factor beta receptor 2)
- BTG2 (BTG anti-proliferation factor 2)
- COMP (cartilage oligomeric matrix protein)
- JAM2 (junctional adhesion molecule 2)
- KRT19 (keratin 19)
- FBLN1 (fibulin 1)
- MFAP4 (microfibril associated protein 4)
- VAMP8 (vesicle associated membrane protein 8)
- ARG2 (arginase 2)
- LUM (lumican)
- PTN (pleiotrophin)
- STON1 (stonin 1)
- ENOPH1 (enolase-phosphatase 1)
- MOXD1 (monooxygenase DBH like 1)
- PDZD2 (PDZ domain containing 2)
- MECOM (MDS1 and EVI1 complex locus)
- GPM6B (glycoprotein M6B)
- SNAI2 (snail family transcriptional repressor 2)
- ALOX5AP (arachidonate 5-lipoxygenase activating protein)
- FST (follistatin)
- SPINK1 (serine peptidase inhibitor Kazal type 1)
- ALDH1A3 (aldehyde dehydrogenase 1 family member A3)
- COL14A1 (collagen type XIV alpha 1 chain)
- SLIT2 (slit guidance ligand 2)
- THBS4 (thrombospondin 4)
- SGCE (sarcoglycan epsilon)
- ZNF91 (zinc finger protein 91)
- CORO1A (coronin 1A)
- OGN (osteoglycin)
- CPE (carboxypeptidase E)
- SNX7 (sorting nexin 7)
- SCNN1A (sodium channel epithelial 1 subunit alpha)
- CD24 (CD24 molecule)
- CFLAR (CASP8 and FADD like apoptosis regulator)
- CDC50B (cell division cycle 50 P4-ATPase accessory subunit B)
- CCN2 (cellular communication network factor 2)
- HTRA1 (HtrA serine peptidase 1)
- FBN2 (fibrillin 2)
- FHL1 (four and a half LIM domains 1)
- SFRP4 (secreted frizzled related protein 4)
- LAMA2 (laminin subunit alpha 2)
- DCN (decorin)
- TGFB3 (transforming growth factor beta 3)
- IL1B (interleukin 1 beta)
- AEBP1 (AE binding protein 1)
- ACTG2 (actin gamma 2, smooth muscle)
- FBN1 (fibrillin 1)
- MFAP5 (microfibril associated protein 5)
- ATP2A3 (ATPase sarcoplasmic/endoplasmic reticulum Ca2+ transporting 3)
- THBS1 (thrombospondin 1)
- LRRC41 (leucine rich repeat containing 41)
- FEZ1 (fasciculation and elongation protein zeta 1)
- TMEM97 (transmembrane protein 97)
- ZHX2 (zinc fingers and homeoboxes 2)
- TCF21 (transcription factor 21)
- CHAC1 (ChaC glutathione specific gamma-glutamylcyclotransferase 1)
- 1060P11.3
- CADM1 (cell adhesion molecule 1)
- RARRES2 (retinoic acid receptor responder 2)
- FAM107A (family with sequence similarity 107 member A)
- MATN2 (matrilin 2)
- PLN (phospholamban)

Decreased expression (45):
- TXNL4B (thioredoxin like 4B)
- HTATIP2 (HIV-1 Tat interactive protein 2)
- CCNE2 (cyclin E2)
- HSP90B1 (heat shock protein 90 beta family member 1)
- TCTN1 (tectonic family member 1)
- CCL18 (C-C motif chemokine ligand 18)
- LY75 (lymphocyte antigen 75)
- ZBTB18 (zinc finger and BTB domain containing 18)
- MAFB (MAF bZIP transcription factor B)
- MAGEA6 (MAGE family member A6)
- GRB14 (growth factor receptor bound protein 14)
- SCML1 (Scm polycomb group protein like 1)
- TOX3 (TOX high mobility group box family member 3)
- MAPK6 (mitogen-activated protein kinase 6)
- CRIP1 (cysteine rich protein 1)
- DEFB1 (defensin beta 1)
- CXCL9 (C-X-C motif chemokine ligand 9)
- KYNU (kynureninase)
- ME1 (malic enzyme 1)
- RARRES1 (retinoic acid receptor responder 1)
- MUC5B (mucin 5B, oligomeric mucus/gel-forming)
- ARPP19 (cAMP regulated phosphoprotein 19)
- MARCKSL1 (MARCKS like 1)
- SHTN1 (shootin 1)
- CXCL10 (C-X-C motif chemokine ligand 10)
- TNFAIP2 (TNF alpha induced protein 2)
- ANXA1 (annexin A1)
- EMP3 (epithelial membrane protein 3 (MAM blood group))
- CPS1 (carbamoyl-phosphate synthase 1)
- DKK1 (dickkopf Wnt signaling pathway inhibitor 1)
- PRKCB (protein kinase C beta)
- NPDC1 (neural proliferation, differentiation and control 1)
- TGFBI (transforming growth factor beta induced)
- NR1H2 (nuclear receptor subfamily 1 group H member 2)
- STAT1 (signal transducer and activator of transcription 1)
- AMACR (alpha-methylacyl-CoA racemase)
- PON2 (paraoxonase 2)
- KLF4 (KLF transcription factor 4)
- KLK6 (kallikrein related peptidase 6)
- ID2 (inhibitor of DNA binding 2)
- CST3 (cystatin C)
- ZMYM2 (zinc finger MYM-type containing 2)
- RAB31 (RAB31, member RAS oncogene family)
- DMXL2 (Dmx like 2)
- MAGEA3 (MAGE family member A3)
